Levobupivacaine (hydrochloride)_LoVo
Homo sapiens, Harmonizome dataset Tahoe Therapeutics Tahoe 100M Perturbation Atlas

Levobupivacaine (hydrochloride) perturbation in LoVo cell line (Tahoe Therapeutics)

Set type: drug perturbation
Association: gene-drug perturbation associations by differential expression of gene following drug perturbation
Measurement: gene expression by RNA-seq

Increased expression (100):
- EEF2 (eukaryotic translation elongation factor 2)
- RACK1 (receptor for activated C kinase 1)
- FAT1 (FAT atypical cadherin 1)
- GPRC5A (G protein-coupled receptor class C group 5 member A)
- MDM2 (MDM2 proto-oncogene)
- RPL3 (ribosomal protein L3)
- FLNB (filamin B)
- PRELID2 (PRELI domain containing 2)
- SLCO1B3 (solute carrier organic anion transporter family member 1B3)
- HNRNPA1 (heterogeneous nuclear ribonucleoprotein A1)
- TXNRD1 (thioredoxin reductase 1)
- ITGA6 (integrin subunit alpha 6)
- PPFIBP1 (PPFIB scaffold protein 1)
- MYH9 (myosin heavy chain 9)
- MYOF (myoferlin)
- THSD4 (thrombospondin type 1 domain containing 4)
- CALB1 (calbindin 1)
- RAD51B (RAD51 paralog B)
- SHROOM3 (shroom family member 3)
- DSPP (dentin sialophosphoprotein)
- SRRM2 (serine/arginine repetitive matrix 2)
- EPHA2 (EPH receptor A2)
- TBL1XR1 (TBL1X/Y related 1)
- PKP2 (plakophilin 2)
- RFX3 (regulatory factor X3)
- KCNK1 (potassium two pore domain channel subfamily K member 1)
- ARHGAP26 (Rho GTPase activating protein 26)
- CEMIP (cell migration inducing hyaluronidase 1)
- TNRC18 (trinucleotide repeat containing 18)
- EIF4B (eukaryotic translation initiation factor 4B)
- EEF1A1 (eukaryotic translation elongation factor 1 alpha 1)
- PCBP2 (poly(rC) binding protein 2)
- TMTC2 (transmembrane O-mannosyltransferase targeting cadherins 2)
- PAG1 (phosphoprotein membrane anchor with glycosphingolipid microdomains 1)
- MGAT5 (alpha-1,6-mannosylglycoprotein 6-beta-N-acetylglucosaminyltransferase)
- UGT1A6 (UDP glucuronosyltransferase family 1 member A6)
- PTPRG (protein tyrosine phosphatase receptor type G)
- SPTBN1 (spectrin beta, non-erythrocytic 1)
- TRIM2 (tripartite motif containing 2)
- RPS2 (ribosomal protein S2)
- UACA (uveal autoantigen with coiled-coil domains and ankyrin repeats)
- PABPC1 (poly(A) binding protein cytoplasmic 1)
- SMAD3 (SMAD family member 3)
- KMT2C (lysine methyltransferase 2C)
- WWC1 (WW and C2 domain containing 1)
- AFDN (afadin, adherens junction formation factor)
- LRBA (LPS responsive beige-like anchor protein)
- PLAC8 (placenta associated 8)
- NRDC (nardilysin convertase)
- CSNK1A1 (casein kinase 1 alpha 1)
- MKI67 (marker of proliferation Ki-67)
- SFPQ (splicing factor proline and glutamine rich)
- HERC1 (HECT and RLD domain containing E3 ubiquitin protein ligase family member 1)
- GCNT3 (glucosaminyl (N-acetyl) transferase 3, mucin type)
- KIF5B (kinesin family member 5B)
- CDK19 (cyclin dependent kinase 19)
- CENPF (centromere protein F)
- SMYD3 (SET and MYND domain containing 3)
- RBPJ (recombination signal binding protein for immunoglobulin kappa J region)
- MED13L (mediator complex subunit 13L)
- ANK3 (ankyrin 3)
- TBC1D8 (TBC1 domain family member 8)
- TRIO (trio Rho guanine nucleotide exchange factor)
- AKAP9 (A-kinase anchoring protein 9)
- AUTS2 (activator of transcription and developmental regulator AUTS2)
- FOXO1 (forkhead box O1)
- EZR (ezrin)
- TNIP1 (TNFAIP3 interacting protein 1)
- KDM7A (lysine demethylase 7A)
- AVL9 (AVL9 cell migration associated)
- PDE8A (phosphodiesterase 8A)
- PTEN (phosphatase and tensin homolog)
- DSCAM (DS cell adhesion molecule)
- RNF145 (ring finger protein 145)
- RNF213 (ring finger protein 213)
- MPRIP (myosin phosphatase Rho interacting protein)
- SH3RF2 (SH3 domain containing ring finger 2)
- SLTM (SAFB like transcription modulator)
- ETV6 (ETS variant transcription factor 6)
- SLC35A3 (solute carrier family 35 member A3)
- TCF7L2 (transcription factor 7 like 2)
- AKAP13 (A-kinase anchoring protein 13)
- ESYT2 (extended synaptotagmin 2)
- ANXA11 (annexin A11)
- DYNC2I1 (dynein 2 intermediate chain 1)
- ABHD17C (abhydrolase domain containing 17C, depalmitoylase)
- ZNF292 (zinc finger protein 292)
- PCDHB16 (protocadherin beta 16)
- HNRNPA2B1 (heterogeneous nuclear ribonucleoprotein A2/B1)
- PRAG1 (PEAK1 related, kinase-activating pseudokinase 1)
- PSAT1 (phosphoserine aminotransferase 1)
- CCNL1 (cyclin L1)
- LRP6 (LDL receptor related protein 6)
- YEATS2 (YEATS domain containing 2)
- KDM4C (lysine demethylase 4C)
- KMT2D (lysine methyltransferase 2D)
- ZNF638 (zinc finger protein 638)
- ANP32B (acidic nuclear phosphoprotein 32 family member B)
- FOXP1 (forkhead box P1)
- TPM3 (tropomyosin 3)

Decreased expression (100):
TPT1 CD55 HSP90B1 HSPA5 GAPDH RPLP1 RPS6 PTMA RPS8 RPS24 RPLP0 TMSB10 RPL34 LMO7 RPS23 RPS25 RPL31 HSP90AA1 RPS27A RPL35A KLF5 CANX RPS13 RPS19 GMDS
CEACAM5 RPLP2 RPL38 ACTG1 MYO1E AGR2 RPL19 PDIA3 HLA-B KRT18 DSG2 RPL37A RPL32 RPS21 FRMD5 RPS29 IL1RAPL1 PALLD RPS11 DNAJA1 RPS16 RPL12 SLC38A2 SERINC5 ITPRID2
RPL28 RPS6KA5 RPL27A RPS5 IFI6 RPS14 RPL8 RPL4 NPSR1 LGR5 RRBP1 RPL36A S100A10 S100A9 CCNI RPS15 CALM1 RABGEF1 IER3 FBXO11 CATSPERB KDM3A RPL7A RPL6 GNB1
XAF1 MTDH ST13 ZSWIM6 TSPAN8 CUX1 AHNAK RPL37 STAU1 PDIA4 PARP14 HDLBP INTS6 SP100 CEACAM6 ATP1B3 RTN3 PIK3AP1 ANXA2 S100A6 RPL35 ARPC2 PERP FTL VDAC1
